Mutant And Wild Type Cytoplasmic HTT Interacting Proteins PMID22556411
Homo sapiens, Enrichr library HDSigDB Human 2021

Study: PMID:22556411
Set type: gene signatures collected for Huntington's disease research
Resource: https://www.hdinhd.org/

Genes (354):
ABI1, ABLIM1, ACAA2, ACTB, ACTBL2, ACTC1, ACTG1, ACTN1, ACTN4, ACTR1B, ACTR2, ACTR3, ACTR3B, ADAM23, ADD1, ADD2, AGAP2, AGO2, AHI1, AKAP8, ANK2, AP2A1, AP2B1, ARFGAP1, ARHGAP39,
ARL8A, ARMC8, ARPC1A, ARPC2, ARPC3, ARPC4, ARPC5L, ATL1, ATP1A1, ATP1A3, ATP2A2, ATP2B1, ATP5F1A, ATP9A, BCAN, BCKDK, BTBD17, CALM2, CALM3, CAMK2B, CAMK2D, CAMK2G, CAP1, CAPRIN1, CAPZA1,
CAPZA2, CAPZB, CC2D1A, CCDC88C, CISD3, CLASP2, CLIP2, CLNS1A, CLTB, CLTC, CNP, COPRS, CORO1A, CORO1B, CORO1C, CORO2A, CORO2B, CORO6, CPNE9, CSNK2B, CYCS, CYFIP1, CYFIP2, DAPK1, DBN1,
DCLK2, DCTN1, DCTN4, DDX1, DDX17, DDX5, DGKB, DGKZ, DHX15, DHX29, DHX9, DLGAP4, DNAJA1, DNAJA2, DNAJA3, DNAJC13, DNM1, DPYSL4, DPYSL5, DYNC1I2, DYNC1LI2, DYNLL1, ECHS1, EEF1D, EIF2S1,
EIF3C, EIF3CL, EIF3D, EIF3I, EIF4A2, ELAVL1, ELMO2, EPB41L1, EPB41L3, EPS15, EWSR1, F8A1, F8A2, F8A3, FAHD2A, FAHD2B, FARP1, FMR1, FNTA, FUBP1, FUS, FXR2, G3BP1, G3BP2, GAP43,
GAPDH, GAS2L1, GDI2, GNAO1, GNB1, GNB2, GNL1, GSN, GTF2I, HABP4, HADHA, HDGFL3, HDHD2, HERC2, HMGB1, HMGB2, HNRNPA2B1, HNRNPA3, HNRNPH1, HNRNPH2, HNRNPK, HNRNPLL, HNRNPUL1, HPCAL4, HSD17B10,
HSPA12A, HSPA9, HSPH1, IDH3B, ILF2, ILF3, INA, IQSEC2, ITSN1, JMY, KBTBD11, KNDC1, KRT10, LIMA1, LIN7C, LRRFIP2, LSM10, MAGED1, MAP3K12, MBP, MCCC2, MFSD6, MSI2, MT-CO2, MTHFD1L,
MYCBP2, MYH10, MYH11, MYL4, MYL6, MYL6B, MYO18A, MYO1B, MYO1C, MYO1E, MYO5A, MYO5B, MYO6, NACA, NAP1L4, NAV1, NDRG2, NEFL, NEFM, NGEF, NIPSNAP2, NONO, NPTN, NSF, NUDT21,
NWD2, PABPC4, PC, PCLO, PDHA1, PDHA2, PFKM, PGRMC1, PI4KA, PIP4K2C, PIP5K1C, PPFIA3, PPIB, PPP1CA, PPP1R9A, PPP1R9B, PPT1, PRDX2, PRDX6, PRKAR2B, PRKCB, PRKRA, PRMT5, PSD3, PSMD8,
PSPC1, PTPRN2, PURB, PURG, PYCR2, RAB14, RACK1, RBFOX1, RBFOX3, RBMX, RCC2, RCN2, REEP2, RPL10A, RPL11, RPL12, RPL13, RPL14, RPL15, RPL17, RPL18, RPL19, RPL22L1, RPL23, RPL27,
RPL28, RPL3, RPL30, RPL32, RPL34, RPL4, RPL5, RPL6, RPL7, RPL7A, RPL9, RPLP0, RPLP0P6, RPLP1, RPLP2, RPN2, RPS10, RPS12, RPS13, RPS14, RPS15, RPS16, RPS18, RPS20, RPS21,
RPS23, RPS25, RPS27, RPS28, RPS3, RPS6, RPS7, RPS9, RTN1, RTN3, SARS1, SBF1, SCAMP1, SCG2, SCRIB, SCYL2, SEPTIN5, SEPTIN7, SEPTIN8, SERBP1, SF3A3, SFPQ, SLC25A4, SLC6A17, SLC6A7,
SNAP25, SNAP91, SND1, SNRPD1, SNRPD2, SNRPD3, SPACDR, SPTAN1, SRGAP2, SRGAP3, SRPK1, SRRT, SRSF1, SRSF3, SSB, STK4, STRAP, STRBP, STX1B, STXBP1, SUB1, SUCLA2, SV2B, SYNCRIP, SYNPO,
TAF15, TCEAL3, TCEAL5, TERF2, TMOD1, TMOD2, TNIK, TPD52L2, TRIM2, TTC7B, TUBB4A, TUBB6, TUBG1, TUFM, TWF1, TWF2, UBA52, UBL4A, ULK2, USP10, VAMP1, VAPB, VDAC1, WDR1, WDR47,
WDR77, YBX1, YBX2, YBX3
